AE-85-KE62_0.1uM
Homo sapiens, Harmonizome dataset NIBR DRUG-seq U2OS MoA Box Gene Expression Profiles

Dose=0.1uM, Belinostat, Apoptosis Inducers;HDACs;Histone Deacetylase 2 (HDAC2) Inhibitors;Histone Deacetylase 1 (HDAC1) Inhibitors;Angiogenesis Inhibitors targeting HDAC1, HDAC2, HDAC9, HDAC5, HDAC7, HDAC8, HDAC11, HDAC10 (Novartis, 6918638)

Link: https://pubchem.ncbi.nlm.nih.gov/compound/6918638
Set type: drug perturbation
Association: gene-drug perturbation associations by differential expression of gene following drug perturbation
Measurement: gene expression by RNA-seq

Increased expression (31):
TIMP1, ATOX1, COX8A, RABAC1, CDC20, MYL6, ELOB, COX5B, HSPB1, OST4, LGALS1, SSR4, RPL18, ZNHIT1, A1BG, GSN, S100A6, FES, NENF, NAA38, SNRPD2, RNF223, NDUFA11, LGALS3BP, PIH1D1,
TMEM205, CALU, RPS28, PPIB, TSTD1, S100A9

Decreased expression (29):
- TNNT2 (troponin T2, cardiac type)
- CMBL (carboxymethylenebutenolidase homolog)
- NRAS (NRAS proto-oncogene, GTPase)
- COL27A1 (collagen type XXVII alpha 1 chain)
- CNN3 (calponin 3)
- CXCL14 (C-X-C motif chemokine ligand 14)
- AVEN (apoptosis and caspase activation inhibitor)
- PHYKPL (5-phosphohydroxy-L-lysine phospho-lyase)
- GNL3L (G protein nucleolar 3 like)
- CSRNP2 (cysteine and serine rich nuclear protein 2)
- INIP (INTS3 and NABP interacting protein)
- EPB41L4B (erythrocyte membrane protein band 4.1 like 4B)
- TTLL10 (tubulin tyrosine ligase like 10)
- RAD21 (RAD21 cohesin complex component)
- URI1 (URI1 prefoldin like chaperone)
- C11orf96 (chromosome 11 open reading frame 96)
- MTHFD2 (methylenetetrahydrofolate dehydrogenase (NADP+ dependent) 2, methenyltetrahydrofolate cyclohydrolase)
- S1PR3 (sphingosine-1-phosphate receptor 3)
- ZC3H15 (zinc finger CCCH-type containing 15)
- UBE2V2 (ubiquitin conjugating enzyme E2 V2)
- CNRIP1 (cannabinoid receptor interacting protein 1)
- USP4 (ubiquitin specific peptidase 4)
- CMTM7 (CKLF like MARVEL transmembrane domain containing 7)
- MAP3K11 (mitogen-activated protein kinase kinase kinase 11)
- PGM1 (phosphoglucomutase 1)
- ST3GAL5 (ST3 beta-galactoside alpha-2,3-sialyltransferase 5)
- PEX2 (peroxisomal biogenesis factor 2)
- ZNF346 (zinc finger protein 346)
- RPE (ribulose-5-phosphate-3-epimerase)
